Gene list: BRD-K03673270
Species: Homo sapiens
Database: Harmonizome dataset LINCS L1000 CMAP Chemical Perturbation Consensus Signatures
Set type: small molecule perturbation
Association: gene-small molecule associations by differential expression of gene following small molecule perturbation
Measurement: gene expression by L1000 assay

Increased expression (18):
STAT5B, TRIM2, FGFR2, SLA, SLC6A6, SLC12A5, MAP4K4, MAT2A, MAPKAPK3, ATMIN, DOCK5, ADAMTS3, ARAP2, ARHGAP26, SEMA4F, MOBP, MDM2, ERGIC3

Decreased expression (21):
PLCB3, ALDOA, DUSP3, EPHA3, EFCAB6, LMAN1L, PRAMEF10, ENTPD5, CCR2, TESMIN, AOC4P, PLSCR3, YWHAH-AS1, MYOD1, ZNF710, WDR70, OR51E2, MYH3, SEC31B, CHST8, GARNL3
